Undecanoic acid
Homo sapiens, Harmonizome dataset DeepCoverMOA Drug Mechanisms of Action

A straight-chain, eleven-carbon saturated medium-chain fatty acid found in body fluids; the most fungitoxic of the C7:0 - C18:0 fatty acid series. (Chemical Entities of Biological Interest Ontology, CHEBI_32368)

Link: https://pubchem.ncbi.nlm.nih.gov/compound/8180
Set type: drug perturbation
Association: gene-small molecule associations by differential expression of gene following small molecule perturbation
Measurement: protein expression by mass spectrometry

High expression (100):
PMS2, GPANK1, PLEKHH2, KMT2B, COL17A1, UHMK1, PKHD1, DIPK1B, KIF26A, CEP57, MBP, ICA1L, VWA5A, MLX, ZNF236, DEPDC1, JMJD8, STK17B, ROS1, REX1BD, ADCY10, ZNF227, NGLY1, MKS1, NPHP4,
BCL2L12, NCOR1, CDIN1, ATG4D, LMTK2, USP19, HHEX, MDM2, TCTN2, HSP90AA4P, NOL3, RAD52, ZNF324, PLAAT3, ARL14EPL, H2AC18, TMEM131L, LYSMD2, ZMYND19, TSPAN9, ALKBH7, KLHDC3, MGA, DNMT3B, R3HCC1L,
ATM, SNAPC2, ZNF780A, TMEM160, KCNAB2, TOB2, ZNF691, DYRK2, RXRG, TRMO, C2CD3, RNF19A, ATL1, ERICH1, NABP1, ELFN1, TOX2, SLC10A4, RBPJL, CRADD, CNTLN, SEPSECS, RPGR, FSD1L, ATXN3,
HROB, VMA12, RAB40C, NADK, F3, ZNF460, RBM41, ZEB1, TRIML2, SOS2, HSP90AB4P, ZNF414, CETN3, BRWD3, ARHGAP42, HDAC8, JADE1, RSAD1, DCLRE1A, PMS1, OGG1, SPATA2L, FAM110C, BAHCC1, CCDC85B

Low expression (100):
SPTBN5, PLXNB1, ABHD4, AGA, KLF4, SMIM26, TRIM62, ABHD18, TSPAN33, NEU3, GET1, ZNF431, ZBTB45, ULK1, SAMD4A, PLEK, IFT70B, TANC2, CCDC57, IFIT3, GATA2, SNTB1, BCDIN3D, GON7, ELOVL6,
MYBL1, HOMEZ, LRFN3, TMEM129, METTL4, OSBPL7, SLC61A1, SLC2A13, HINT2, PIGL, RABEP2, APBB1, VPS54, EVI5L, DBNL, TMUB1, ZNF524, NRM, KDF1, MID1IP1, DTX3L, PPP1R16A, PCDH1, PAQR4, RNF41,
PLPP6, TMEM40, SLC38A12, ADIRF, OTX1, TFPI, PON3, TMEM263, DXO, PXMP4, TMCO4, TIMP3, SLC49A4, CD99, QTGAL, BANF1, IGF1R, ARHGEF28, NEIL1, NFKBIE, ABCC10, HAL, FTH1, EIF4EBP1, GAS2L1,
ADGRG1, RASAL1, EPHX4, CDON, RNF146, CILK1, RPP25, CR2, DNM1, FBXL8, LGALS1, SLC25A39, LAMTOR2, ZNF652, RAB33B, ZNF440, BORA, NR4A2, TP73, SYK, ALG3, CRYBG2, ASB8, CSNK1G3, ALDH3B1
